# VAMP8

Organism: Homo sapiens
Source: Harmonizome dataset CM4AI KOLF21J CRISPRi Gene Perturbation Atlas
Set type: gene perturbation
Association: gene-gene perturbation associations by differential expression of gene A following perturbation of gene B
Measurement: gene expression by RNA-seq

vesicle-associated membrane protein 8. This gene encodes an integral membrane protein that belongs to the synaptobrevin/vesicle-associated membrane protein subfamily of soluble N-ethylmaleimide-sensitive factor attachment protein receptors (SNAREs). The encoded protein is involved in the fusion of synaptic vesicles with the presynaptic membrane.[provided by RefSeq, Jun 2010] (NCBI Entrez Gene Database, 8673)

Increased expression (246):
SCRG1, CX3CL1, MUC1, UGT1A8, PKP1, HORMAD1, OSGIN1, RIMBP2, ERN2, CCNB3, SHC2, PPBP, ANKRD22, ISM2, P2RY8, NRN1, HLX, ENPP6, CD274, PDE6C, PROKR1, ROBO4, PI16, KCNJ8, TAL2,
GIMAP4, CPLX1, ATP1A4, HMX3, GYS2, LDHC, CSNK2A3, LOC105378220, ITIH2, THEMIS, TDO2, TSHZ1, LGALS2, BIRC3, GCKR, TRPV2, GADL1, KCNE1, CRX, RLN1, PLK5, LRRC63, MPL, FAM9B, LOC124906892,
ITPRID1, GARIN1A, H1-6, GBP4, SOHLH1, TAF9B, TMPRSS6, SAG, ASB4, CYP4F8, SPEM2, PPDPFL, EPCIP, ERLN, LIPT2-AS1, NOTCH2NLB, CIMAP1D, CFAP97D2, GREP1, SMIM35, ARMH2, UBE2L5, RAB36, ZNF441, SPATA22,
TLR6, CYP3A4, CYP3A7, CKM, OLAH, OR6C1, WNT11, TEX101, CCDC17, PTPRQ, ZAN, PGLYRP2, GCSAM, SELL, ZNF705D, LEKR1, DLK1, LGSN, LRRC73, PLEK2, FMR1NB, LRRC3C, CAPN14, GOLGA6C, RUFY4,
ANKRD33, PRAM1, PDZRN4, MLIP, ACTB, CFAP47, CLCA4, ITPKA, CFAP61, CD8B, MAPK8IP2, OR10G4, MAGEA12, AICDA, RIPPLY2, AGXT2, PDCD1, ZCCHC12, SCT, HKDC1, RTBDN, CLRN1, AQP7, AQP4, RESP18,
PSKH2, APBB1IP, GNA15, GAL3ST2, SHISA8, GOLGA6B, KRT86, DCAF12L2, CLEC7A, IL11, ALLC, RBM24, BTG4, SOST, CEACAM21, HSD11B1, SH2D1B, BTBD16, OPRK1, FXYD3, C5orf46, C22orf31, MAGEC3, MS4A12, SHISA3,
GPRC5D, ITGAL, ACSBG2, ACAN, AGAP2, CTSF, ZPLD1, IRX4, PRTN3, CFP, RPL35A, TRAF3IP3, HPCAL4, DIPK1A, ZFP42, NOS2, MMD2, RPL15, UBLCP1, SYNCRIP, RPL38, SHOC1, POLR1H, ST14, TUBB,
AGPAT2, GALNTL6, TOR2A, RCN1, TEP1, MYNN, ARHGAP27, FNDC5, U2AF2, EPB41L5, FAAP20, IGSF5, DMAC1, PARP1, VCAN, BMP7, CD59, SRSF2, EIF4A1, GP1BA, MFAP3L, ZNF37A, NDUFB10, ITGB3BP, CENPM,
RHBDF1, FBL, IQCE, PHLPP1, EIF4EBP1, GNB1, LOC114841035, HPSE, CCDC178, EVI2A, SAP25, MANSC4, PROX1, PROM2, DRC3, HARS1, OVCH2, GRPR, MEX3C, SFSWAP, POLQ, ACP2, NR2C1, TP53, LIMD1,
FBXO27, SPCS1, RPL24, SIK1, RPL10, RPA1, TPK1, MMAA, UBE2S, COLGALT2, SULT2B1, ZMYM2, CREB3L4, SH2B2, CCDC86, RPL28, DRG1, OSBPL1A, XKR9, UCHL1, FXYD5

Decreased expression (116):
RGPD1, SCN3B, AOC3, BOLL, C1orf167, TCF24, RBM46, LRCOL1, CCDC152, ANPEP, GET4, KCNJ13, IKZF3, BMP2, SBK2, MEP1B, MED13L, SPDYE6, TMEM184A, ACTL8, NRG4, CALCA, VIPR2, KLF5, HJURP,
KISS1, NAT2, C1orf74, OR2F1, RASGRP3, RHBDL1, RANBP3L, CYS1, ART3, CTSO, AGER, NDUFA12, TRAF1, VAMP8, CTNND2, ARHGEF10L, HSD17B2, PLXNA4, GALNT1, SLC17A9, MAP3K3, AKAP7, MBTPS1, LAMC1, EPB41L2,
SEMA6C, EVA1B, SMYD2, CRACD, CASTOR2, HTR3A, GABBR2, JPH2, CHRNA4, KCNH4, TSPAN9, ASB18, CNR1, WDR62, BCHE, RGN, PRDM10, TRNP1, DUSP3, ALKBH8, SLC25A15, DNPH1, SNRPC, MSANTD4, CEP126,
TXNL1, C16orf54, SDC3, ERO1B, SMAD9, ZNF233, NUP37, AP3B1, TRMO, THSD4, SLC25A48, KLK10, RFC1, CTXN1, CHGB, FN1, NEK3, RILPL1, FAM217A, GOLGA3, LPCAT2, GABPA, ETNK1, RTL4, GUCY1A2,
ZNF613, PPIP5K1, RGL3, DSG2, ZNF554, FMNL3, MYO1H, CITED2, LCORL, GPR155, SUPT3H, LY75, TMEM150C, MAP4K4, TSPEAR, ZC3HAV1
